CPC006 A549 6H-rho kinase inhibitor iii [rockout]-10.0
Homo sapiens, Enrichr library LINCS L1000 Chem Pert

Set type: genes differentially expressed after treatment with a drug or compound
Resource: https://clue.io/

Up-regulated or higher (70):
AURKA, ATRAID, SLC5A6, EHD2, AP1M2, PLS1, CYP51A1, C1orf35, BCAP29, CCDC59, ARID5B, CPN2, LGI1, ETF1, OAZ2, RASGRF1, ARSL, ATF4, DPM2, BMAL1, PTGDR, CLEC7A, ABHD4, CYTH1, SHTN1,
C1QA, CCDC144A, ZNF586, IL22RA1, ADRA2A, ADRA2B, CTSE, CYP1A2, TCF12, NPY, ERG, HBB, DYRK1B, CDC14A, LPCAT4, APOE, AGO2, AHR, STUM, APBA1, PDE4DIP, DNAJC6, ARFIP1, ARHGAP32, BTBD2,
LAP3, ARHGAP33, ZNF451, CORIN, ITGB4, SLC14A2, ATP5MG, IGHM, TIPARP, IGFBP1, EPOR, TRIM13, CCT8, EIF5A, EPS15, NOL3, NPHP4, CCKBR, LILRB3, UBQLN2

Down-regulated or lower (57):
- AAK1 (AP2 associated kinase 1)
- AKT1 (AKT serine/threonine kinase 1)
- ALDH3A2 (aldehyde dehydrogenase 3 family member A2)
- ALDH9A1 (aldehyde dehydrogenase 9 family member A1)
- ALDOA (aldolase, fructose-bisphosphate A)
- API5 (apoptosis inhibitor 5)
- AQP1 (aquaporin 1 (Colton blood group))
- ATN1 (atrophin 1)
- ATXN7L1 (ataxin 7 like 1)
- BHLHE40 (basic helix-loop-helix family member e40)
- BIN1 (bridging integrator 1)
- BRD3OS (BRD3 opposite strand)
- C2CD2 (C2 calcium dependent domain containing 2)
- CARMIL1 (capping protein regulator and myosin 1 linker 1)
- CCL18 (C-C motif chemokine ligand 18)
- CD7 (CD7 molecule)
- CDHR1 (cadherin related family member 1)
- CDKN2D (cyclin dependent kinase inhibitor 2D)
- CLDN7 (claudin 7)
- CLEC1B (C-type lectin domain family 1 member B)
- CLN5 (CLN5 lysosomal BMP synthase)
- CMAS (cytidine monophosphate N-acetylneuraminic acid synthetase)
- CREM (cAMP responsive element modulator)
- DECR2 (2,4-dienoyl-CoA reductase 2)
- DNTTIP2 (deoxynucleotidyltransferase terminal interacting protein 2)
- DOCK9 (dedicator of cytokinesis 9)
- EHD3 (EH domain containing 3)
- EIF4B (eukaryotic translation initiation factor 4B)
- EMC7 (ER membrane protein complex subunit 7)
- ERLIN1 (ER lipid raft associated 1)
- GLRX (glutaredoxin)
- GRM1 (glutamate metabotropic receptor 1)
- HCG4B (HLA complex group 4B)
- KAZN (kazrin, periplakin interacting protein)
- KCNS3 (potassium voltage-gated channel modifier subfamily S member 3)
- KIF22 (kinesin family member 22)
- KNOP1 (lysine rich nucleolar protein 1)
- LMX1B (LIM homeobox transcription factor 1 beta)
- MAP2K4 (mitogen-activated protein kinase kinase 4)
- MARS1 (methionyl-tRNA synthetase 1)
- NOS3 (nitric oxide synthase 3)
- NPFF (neuropeptide FF-amide peptide precursor)
- NPR2 (natriuretic peptide receptor 2)
- NR3C1 (nuclear receptor subfamily 3 group C member 1)
- PEX5 (peroxisomal biogenesis factor 5)
- PPP2R5D (protein phosphatase 2 regulatory subunit B'delta)
- PROS1 (protein S)
- PTK2B (protein tyrosine kinase 2 beta)
- PTPN13 (protein tyrosine phosphatase non-receptor type 13)
- SEC63 (SEC63 protein translocation regulator)
- SH3BP5 (SH3 domain binding protein 5)
- SYK (spleen associated tyrosine kinase)
- TAFAZZIN (tafazzin, phospholipid-lysophospholipid transacylase)
- TGFB2 (transforming growth factor beta 2)
- UGCG (UDP-glucose ceramide glucosyltransferase)
- XBP1 (X-box binding protein 1)
- ZNF821 (zinc finger protein 821)
